Set: MCF7 TG101209 10UM 24H
Species: Homo sapiens
Database: Enrichr library Sciplex Drug Perturbation Signatures 2025
Set type: genes differentially expressed after treatment with a drug or compound
Resource: https://jaspar.elixir.no/

Up-regulated or higher (500):
AAK1, AAMDC, ABCA5, ABCC5, ABHD12, ABHD17C, ABHD3, ABTB2, ACBD3, ACSL3, ACTG1, ACYP2, ADARB1, ADGRV1, AFF1, AFF4, AGTPBP1, AHCYL2, AHI1, AKAP13, AKAP9, ALCAM, ANKRD17, AP1G1, APPBP2,
ARF4, ARHGAP12, ARID4B, ARIH1, ARL15, ARL6IP1, ARRB1, ATF7IP2, ATOSA, ATP11C, ATP13A3, ATP1B3, ATP2A3, ATP2B1, ATP6AP1, ATP8A1, ATP8B1, ATXN1, ATXN2, B2M, BASP1, BCKDHB, BCL2L1, BCL2L11, BIRC6,
BRD2, BSG, BTBD9, CACNB2, CADM2, CALM1, CALU, CBFA2T2, CCDC47, CCSER2, CD81, CDC42BPB, CDYL, CEMIP2, CEP350, CERS6, CHKA, CHPF, CLDN3, CLIP1, CNOT4, COG5, COPA, COPB2, COPE,
COPG1, COX6C, CPLANE1, CPNE3, CTBP2, CTNNB1, CYP20A1, CYTH1, DCAF4, DCAF7, DCXR, DDI2, DDX42, DENND4A, DIPK2A, DMGDH, DMXL1, DMXL2, DNAJB6, DNAJC1, DOP1B, DSTN, DYNC1H1, EAPP, EEIG2,
EFR3B, EIF2AK3, EIF4EBP2, EIF4G3, ELAPOR1, ELF3, ELOVL7, ELP2, ENSA, EP400, EPB41L5, ERC2, ESYT2, ETFA, EXOC6B, FAM107B, FAM13B, FAM174B, FAM222B, FAM234A, FBXW7, FLOT1, FNBP1, FNBP4, FOXA1,
FOXO3, FOXP1, FRMD5, FRYL, FTH1, FTL, GATA3, GATAD2B, GCC2, GIGYF2, GLCCI1, GLG1, GMCL1, GMDS, GNS, GOLGA2, GOLGA4, GOLGB1, GOLM2, GOLPH3, GPHN, GPHRA, GPR137C, GPRC5A, GRB2,
GRN, GSK3B, GTPBP4, H1-10, H2AC6, H2BC15, H2BC5, H2BC6, H2BC8, H3-3B, H3C4, HDLBP, HEATR6, HECTD1, HECTD4, HELZ, HERC1, HERC4, HLA-E, HNRNPC, HOOK2, HP1BP3, HS6ST1, HSP90AA1, HSP90B1,
IDI1, IER3, IGF1R, INPP4A, INTS8, IQCN, IRS2, ITCH, ITGB1, ITGB5, ITM2B, ITPR2, JAK1, KDM1B, KDM4A, KDM5B, KIAA1958, KLHL24, KLHL8, KMT2E, KPNA4, KSR2, LARP1B, LARP4B, LDLR,
LGR4, LIMA1, LITAF, LMTK2, LOC102724023, LRBA, LRPAP1, LRRFIP1, LUC7L, MACROD2, MAN2A1, MANBA, MAP3K13, MAP3K3, MAP3K8, MAPK8, MARK3, MBOAT1, MBTPS1, MDM2, MED13L, METAP2, MIA3, MICU2, MIDEAS,
MIDN, MIPOL1, MLEC, MLPH, MLXIP, MMAB, MMP24OS, MORF4L1, MORF4L2, MRPL13, MTHFR, MXD4, MYL6, MYLIP, MYO10, MYO1E, MYO9A, N4BP2L2, N4BP3, NBEA, NCOA1, NCOA3, NEBL, NEDD9, NEK1,
NFAT5, NFKBIZ, NOCT, NQO1, NR1D2, NR3C1, NR4A1, NR4A2, NR4A3, NUCB2, NUFIP2, OCLN, OGA, OGT, OSBPL8, P2RX4, P4HA1, P4HB, PABPC1, PAFAH1B1, PAIP2, PAN3, PARP4, PAWR, PBRM1,
PBX1, PCBP2, PCBP3, PCLO, PCYOX1, PDCD4, PDE3B, PDE4C, PDE8A, PDLIM5, PDXDC1, PDZD8, PEAK1, PEDS1, PICALM, PIK3C2A, PJA2, PKIB, PLD3, PLEKHF2, PNPLA8, PODXL, POLR2A, PPDPF, PPFIA1,
PPIB, PPM1D, PPM1E, PPM1H, PPP1R13B, PPP1R2, PPP2R2A, PRKCA, PRKD2, PSD3, PSME4, PTK2, PUM1, RAB10, RAB1A, RABGAP1L, RAD23B, RALGAPA1, RALGAPA2, RANBP10, RAPGEF2, RASEF, RBM4, RBM6, RC3H1,
REPS1, RHPN2, RIC1, RMND5B, RNF115, RNF149, RNF19A, RNF216, RPL10A, RPL12, RPL15, RPL18, RPL28, RPL30, RPL32, RPL35, RPL36, RPL37, RPL37A, RPL8, RPLP0, RPLP1, RPLP2, RPS15, RPS17,
RPS18, RPS19, RPS2, RPS20, RPS21, RPS27, RPS29, RPS3, RPS6KA2, RPS6KA5, RPS6KB1, RPS8, RPSA, RSRP1, RTN3, SBNO1, SCFD1, SEC31A, SEC63, SENP5, SESN3, SGMS1, SGPP1, SH3BP5, SIAH2,
SIPA1L1, SIRT1, SLC12A2, SLC22A23, SLC25A16, SLC30A5, SLC30A9, SLC35F5, SLC38A2, SLC39A6, SLC43A2, SLC44A1, SLC7A2, SMC5, SMYD3, SND1, SNTB2, SNX2, SOX4, SPAG9, SPIRE2, SPPL2A, SPTLC2, SPTSSB, SQSTM1,
SREBF1, SRSF4, SSBP2, SSH2, ST3GAL1, ST3GAL4, STAT2, STAU1, STK24, STX12, STX16, SYNE2, SYNJ2BP, SYT10, TAF1, TANC1, TAOK3, TASOR2, TBC1D8, TBC1D9, TBCK, TCF25, TENT5A, TESK2, TEX14,
TFF1, TGIF1, THEM4, TLE1, TLN1, TM7SF2, TMBIM6, TMEM120B, TMEM65, TMOD3, TMSB10, TMTC2, TNRC6C, TOB1, TOR1AIP2, TPM4, TPT1, TRA2A, TRAPPC9, TRIM28, TRIM33, TRIM37, TRPM7, TRPS1, TSC22D2,
TSG101, TSGA10, TSPAN12, TTC17, TTC3, TYW1B, UBA52, UBAP2, UBB, UBE2H, UBE3C, UBE4A, UBR3, UBR4, UNC13B, USP25, USP32, USP34, USP43, USP53, USP8, VGLL4, VMP1, VPS13A, VPS53,
WASHC4, WDR44, WDR47, WDR70, WIPF1, WIPI2, WSB1, WWP1, XPR1, XRRA1, YEATS2, YWHAE, YWHAZ, ZBTB10, ZCCHC14, ZCCHC7, ZFAND3, ZHX3, ZKSCAN1, ZNF124, ZNF292, ZNF516, ZNF609, ZNF791, ZSWIM6

Down-regulated or lower (497):
ABAT, ABCA12, ABHD2, ABLIM1, ACTN1, ADAMTS19, ADAR, ADCY1, ADGRG1, ADGRG6, ADGRL1, ADIPOR2, ADNP, AGO2, AGR2, AHNAK, AMZ1, ANK3, ANKRD11, ANKS1B, ANLN, ANP32B, APBB2, AREG, ARFGEF1,
ARHGAP11B, ARID1A, ARID1B, ARID2, ARID3A, ARID4A, ARID5B, ARSG, ASAP2, ASH1L, ASPM, ATAD2, ATXN7L1, BAG3, BCAS1, BCAS3, BCL2, BICRAL, BMP7, BRCA1, BRCA2, BRI3BP, BRIP1, CA12, CACNG4,
CADPS2, CALCR, CAMK1D, CAPNS1, CASP8AP2, CBFA2T3, CCDC170, CCND1, CCSER1, CCT5, CD151, CD164, CD2AP, CDCA4, CDT1, CDV3, CELSR1, CELSR2, CENPF, CENPK, CENPP, CEP152, CGN, CHCHD3, CHD3,
CHD4, CHD9, CHLSN, CLASP1, CLDN4, CLOCK, CLSPN, CMBL, CNKSR3, CNOT10, COA1, COL4A5, COX4I1, CPA6, CPSF2, CPT1A, CRABP2, CRIP2, CTSD, CUEDC1, CUX1, CXXC5, CYRIB, DAAM1, DARS1,
DCDC2, DENND1A, DGKH, DHTKD1, DIAPH2, DIDO1, DNA2, DNAJC22, DNMBP, DNMT3A, DOCK1, DOCK6, DPH6, DPP9, DROSHA, DSCAM, DST, DTNA, E2F3, ECE1, ECHDC2, EIF4G1, EIF5AL1, ELOVL2, ELOVL6,
EMCN, EMP2, ENO1, ENPEP, EPCAM, EPHA4, ERBB4, ESR1, ESRP1, EVL, FAF1, FAM168A, FAM193A, FANCA, FANCC, FANCI, FBP1, FBXL17, FCHSD2, FDPS, FGF12, FGF13, FHIT, FKBP4, FLNA,
FLNB, FMN1, FREM2, GABPB2, GALNT6, GAN, GARNL3, GATAD2A, GFRA1, GINM1, GNA14, GNAQ, GNAS, GNGT1, GNPDA1, GPC6, GREB1, GRHL2, GSE1, GTF2IRD1, HADHA, HCFC1, HDGF, HDGFL3, HECW2,
HELLS, HIP1, HIPK2, HIVEP3, HMCN1, HMGB1, HNRNPF, HRNR, HS3ST3A1, HSP90AB1, HSPB1, IGFBP5, IGSF1, ILF3, IMMP2L, INPP4B, INVS, IQANK1, ITGA2, ITGB4, ITGB6, JARID2, KAT6B, KAZN, KCTD3,
KDM2B, KIAA1671, KIF13A, KIF18B, KIF4A, KMT5B, KNL1, KNTC1, KPNB1, KRT18, KRT19, KRT8, KRT80, KYNU, LAMA5, LAPTM4A, LDLRAD4, LGALS12, LLGL2, LMX1B, LONRF2, LPCAT1, LRIF1, LRP1B, LY6E,
MACF1, MACROD1, MAGI3, MALRD1, MAML2, MAML3, MAP3K1, MAP3K20, MAP4, MASTL, MAZ, MBNL1, MBOAT7, MCM10, MCM4, MCM7, MECOM, MELK, METTL16, MGAT5, MGP, MKI67, MMS22L, MSH2, MSI2,
MTCL2, MTDH, MTHFD1, MTHFD1L, MTSS1, MUC1, MUC16, MUSK, MYB, MYBL1, MYBL2, MYO19, MYO5C, MZT2A, MZT2B, NAALADL2, NALF1, NCAPG2, NCKAP5, NCOA2, NDC1, NECAB1, NECTIN2, NF1, NFATC2,
NFATC2IP, NFIB, NHERF1, NHP2, NHSL1, NIBAN2, NME1, NOS1AP, NOTCH3, NPAS3, NPDC1, NR2F2, NRCAM, NRG3, NRIP1, NRP1, NSD1, NSD2, NT5C2, NT5C3A, NTN1, NUCKS1, NUP155, NUP62, NUSAP1,
OXR1, PA2G4, PACS1, PARD3, PARD6B, PATJ, PBX3, PCDH7, PCNT, PCSK6, PDIA6, PDS5A, PDXK, PERP, PEX14, PFKP, PFN1, PGR, PHACTR2, PIK3CB, PIK3R1, PLCB1, PLCB4, PLK2, PLXDC2,
PLXNA4, PLXND1, PMEPA1, POLE, POLE2, POLK, POLR1A, POLR1B, POTEF, PPM1G, PPP1R13L, PPP2R5E, PRAG1, PREX1, PRIM2, PRKCE, PRKDC, PRLR, PRR11, PRR14L, PRXL2A, PTBP3, PTMS, PTPRF, PTPRG,
PTPRK, PXDN, RAB31, RAB33B, RAD18, RAD51B, RANGAP1, RARG, RASGRP1, RBL1, RBM10, RBM47, RBMS1, RBPMS, RERG, REV3L, RGS3, RGS6, RHOBTB3, RHOC, RIN2, RMND1, RNASE12, RNF103-CHMP3, RNF213,
RNF24, RPRD2, RSF1, RTN4RL1, RXRA, S100A10, S100A11, SACK1B, SACK1H, SAMD1, SAPCD2, SASH1, SCD, SCFD2, SCRN1, SCUBE2, SDK1, SEMA3B, SEMA3C, SERPINA3, SET, SFXN2, SGCG, SH3D19, SHANK2,
SHISA5, SHISA9, SIDT1, SIL1, SKA2, SLC24A3, SLC25A43, SLC38A1, SLC39A11, SLC4A10, SLC6A14, SLC7A1, SLCO3A1, SMAD3, SMARCC1, SMC4, SMIM14, SMIM44, SPIDR, SPRED2, SRGAP1, ST8SIA6, STARD10, STARD13, STC2,
SULF2, SUMF1, SYCP2, SYNGR2, SYNJ2, SYT1, SYT12, SYTL2, TACC1, TACC3, TANC2, TAPBP, TBC1D5, TBL1XR1, TCF20, TET2, THBS1, THSD4, TIMELESS, TLK1, TMCC1, TMED8, TMEM150C, TMEM164, TMEM205,
TMEM64, TMPO, TMPRSS4, TNS3, TOM1L1, TOM1L2, TOP2A, TOPBP1, TP53, TPD52L1, TPI1, TPM1, TPM3, TPR, TPX2, TRERF1, TRIM56, TTC28, TTF2, TUBA1B, TUBB, TUBD1, TULP4, UBE2E1, UBR5,
UGDH, UTRN, VAV2, VAV3, VPS13B, VRK1, WAPL, WDHD1, WWC2, WWOX, XPO7, XRCC5, ZBTB4, ZFP36L1, ZHX2, ZMYND11, ZMYND8, ZNF367, ZNF804B, ZNRF1, ZNRF3, ZRANB3
